Organism: Rattus norvegicus
Source: PTMsigDB
Category: sites that change under a treatment, curated by PhosphoSitePlus

Proteins with sites that go up (8):
- Mapk3 (mitogen activated protein kinase 3): T203 up; Y205 up; PMID 12644594, 15855657, 24356971
- Mapk1 (mitogen activated protein kinase 1): T183 up; Y185 up; PMID 12644594, 15855657, 24356971, 10550326
- Rps6ka1 (ribosomal protein S6 kinase A1): S380 up; PMID 11978789, 12618428
- Rps6kb1 (ribosomal protein S6 kinase B1): S447 up; T444 up; PMID 12644594, 9632736
- Bcl2l11 (Bcl2-like 11): S65 up; PMID 14681225, 15728578
- Akt1 (AKT serine/threonine kinase 1): S473 up; PMID 11978789, 12644594
- Jun (Jun proto-oncogene, AP-1 transcription factor subunit): S63 up; S246 up; PMID 1328860, 17244530, 23712012
- Fos (Fos proto-oncogene, AP-1 transcription factor subunit): S362 up; PMID 8622865, 12134156

Signature: SERUM
